khellin-6641
Homo sapiens, Harmonizome dataset CMAP Signatures of Differentially Expressed Genes for Small Molecules

Set type: small molecule perturbation
Association: gene-small molecule associations by differential expression of gene following small molecule perturbation
Measurement: gene expression by microarray

Increased expression (100):
- ACADS (acyl-CoA dehydrogenase short chain)
- AGPAT2 (1-acylglycerol-3-phosphate O-acyltransferase 2)
- AP1S1 (adaptor related protein complex 1 subunit sigma 1)
- ARK2N (arkadia (RNF111) N-terminal like PKA signaling regulator 2N)
- ASPSCR1 (ASPSCR1 tether for SLC2A4, UBX domain containing)
- ATF7IP (activating transcription factor 7 interacting protein)
- ATXN2L (ataxin 2 like)
- BET1L (Bet1 golgi vesicular membrane trafficking protein like)
- CADM4 (cell adhesion molecule 4)
- CCDC186 (coiled-coil domain containing 186)
- CDK6 (cyclin dependent kinase 6)
- CEP295 (centrosomal protein 295)
- CES2 (carboxylesterase 2)
- CHRDL1 (chordin like 1)
- CLCN4 (Cl-/H+ antiporter 4)
- CNGA1 (cyclic nucleotide gated channel subunit alpha 1)
- COBL (cordon-bleu WH2 repeat protein)
- COL1A1 (collagen type I alpha 1 chain)
- COL5A1 (collagen type V alpha 1 chain)
- CPB1 (carboxypeptidase B1)
- CRKL (CRK like proto-oncogene, adaptor protein)
- CXCR4 (C-X-C motif chemokine receptor 4)
- CYB561 (cytochrome b561)
- CYP3A5 (cytochrome P450 family 3 subfamily A member 5)
- DDX51 (DEAD-box helicase 51)
- DEDD (death effector domain containing)
- DHODH (dihydroorotate dehydrogenase (quinone))
- DHRS12 (dehydrogenase/reductase 12)
- DHRS2 (dehydrogenase/reductase 2)
- DOCK6 (dedicator of cytokinesis 6)
- DUSP10 (dual specificity phosphatase 10)
- ENTPD4 (ectonucleoside triphosphate diphosphohydrolase 4)
- ESR1 (estrogen receptor 1)
- FAIM2 (Fas apoptotic inhibitory molecule 2)
- FCGRT (Fc gamma receptor and transporter)
- FLI1 (Fli-1 proto-oncogene, ETS transcription factor)
- FLJ22184
- FLT1 (fms related receptor tyrosine kinase 1)
- GALNT14 (polypeptide N-acetylgalactosaminyltransferase 14)
- HBE1 (hemoglobin subunit epsilon 1)
- HOXA11 (homeobox A11)
- IGFBP5 (insulin like growth factor binding protein 5)
- INCENP (inner centromere protein)
- INPP4A (inositol polyphosphate-4-phosphatase type I A)
- KCNK12 (potassium two pore domain channel subfamily K member 12)
- LIMD1 (LIM domain containing 1)
- LOC157562
- LRRFIP1 (LRR binding FLII interacting protein 1)
- MAN1C1 (mannosidase alpha class 1C member 1)
- MED18 (mediator complex subunit 18)
- MMP16 (matrix metallopeptidase 16)
- MOCS1 (molybdenum cofactor synthesis 1)
- MRTFA (myocardin related transcription factor A)
- NFIB (nuclear factor I B)
- NNMT (nicotinamide N-methyltransferase)
- NRF1 (nuclear respiratory factor 1)
- NUMA1 (nuclear mitotic apparatus protein 1)
- OR12D2 (olfactory receptor family 12 subfamily D member 2)
- OR1G1 (olfactory receptor family 1 subfamily G member 1)
- PAPPA2 (pappalysin 2)
- PDE4B (phosphodiesterase 4B)
- PFDN6 (prefoldin subunit 6)
- PFKFB4 (6-phosphofructo-2-kinase/fructose-2,6-biphosphatase 4)
- PIK3R2 (phosphoinositide-3-kinase regulatory subunit 2)
- PKNOX1 (PBX/knotted 1 homeobox 1)
- PLK4 (polo like kinase 4)
- POMT2 (protein O-mannosyltransferase 2)
- PPP3R1 (protein phosphatase 3 regulatory subunit B, alpha)
- PRKG1 (protein kinase cGMP-dependent 1)
- PTBP3 (polypyrimidine tract binding protein 3)
- PTPRF (protein tyrosine phosphatase receptor type F)
- R3HDM1 (R3H domain containing 1)
- RARG (retinoic acid receptor gamma)
- RASAL2 (RAS protein activator like 2)
- RGS5 (regulator of G protein signaling 5)
- RNGTT (RNA guanylyltransferase and 5'-phosphatase)
- RPL35A (ribosomal protein L35a)
- RPS4Y1 (ribosomal protein S4 Y-linked 1)
- SEMA6D (semaphorin 6D)
- SLC11A1 (solute carrier family 11 member 1)
- SLC1A4 (solute carrier family 1 member 4)
- SLC22A14 (solute carrier family 22 member 14)
- SLC34A2 (solute carrier family 34 member 2)
- SPIB (Spi-B transcription factor)
- SRSF7 (serine and arginine rich splicing factor 7)
- SVIL (supervillin)
- TAF1 (TATA-box binding protein associated factor 1)
- TBX1 (T-box transcription factor 1)
- TCP10L3 (t-complex 10 like 3 (pseudogene))
- TGFB2 (transforming growth factor beta 2)
- THOC5 (THO complex subunit 5)
- TLK1 (tousled like kinase 1)
- TMPO (thymopoietin)
- TNFAIP3 (TNF alpha induced protein 3)
- TRMT1 (tRNA methyltransferase 1)
- UAP1L1 (UDP-N-acetylglucosamine pyrophosphorylase 1 like 1)
- UPK1B (uroplakin 1B)
- WHRN (whirlin)
- ZNF276 (zinc finger protein 276)
- ZNF609 (zinc finger protein 609)

Decreased expression (98):
- ABCG2 (ATP binding cassette subfamily G member 2 (JR blood group))
- ALPK1 (alpha kinase 1)
- ALS2CL (ALS2 C-terminal like)
- ARMCX4 (armadillo repeat containing X-linked 4)
- ARSB (arylsulfatase B)
- CASP5 (caspase 5)
- CCDC85C (coiled-coil domain containing 85C)
- CDKL3 (cyclin dependent kinase like 3)
- CENPO (centromere protein O)
- CLDN15 (claudin 15)
- CNNM1 (cyclin and CBS domain divalent metal cation transport mediator 1)
- CORO2B (coronin 2B)
- CST1 (cystatin SN)
- CUZD1 (CUB and zona pellucida like domains 1)
- CWF19L1 (CWF19 like cell cycle control factor 1)
- CXCL3 (C-X-C motif chemokine ligand 3)
- DNAH17 (dynein axonemal heavy chain 17)
- DNAJC28 (DnaJ heat shock protein family (Hsp40) member C28)
- ELOA2 (elongin A2)
- ERN2 (endoplasmic reticulum to nucleus signaling 2)
- F7 (coagulation factor VII)
- FAAP100 (FA core complex associated protein 100)
- FBRS (fibrosin)
- FBXO40 (F-box protein 40)
- GPR19 (G protein-coupled receptor 19)
- GRAMD1C (GRAM domain containing 1C)
- GRTP1 (growth hormone regulated TBC protein 1)
- H1-3 (H1.3 linker histone, cluster member)
- H2AJ (H2A.J histone)
- H2BC15 (H2B clustered histone 15)
- HAMP (hepcidin antimicrobial peptide)
- HHAT (hedgehog acyltransferase)
- HSPA1L (heat shock protein family A (Hsp70) member 1 like)
- IGSF6 (immunoglobulin superfamily member 6)
- IL12B (interleukin 12B)
- IL2 (interleukin 2)
- KDM7A (lysine demethylase 7A)
- KIR2DS1 (killer cell immunoglobulin like receptor, two Ig domains and short cytoplasmic tail 1)
- KLHL4 (kelch like family member 4)
- KRT20 (keratin 20)
- KRT24 (keratin 24)
- LAMC3 (laminin subunit gamma 3)
- LMCD1 (LIM and cysteine rich domains 1)
- LOC100287590
- LPAR4 (lysophosphatidic acid receptor 4)
- LTC4S (leukotriene C4 synthase)
- LYRM9 (LYR motif containing 9)
- MAP3K20 (mitogen-activated protein kinase kinase kinase 20)
- MDFI (MyoD family inhibitor)
- MEGF8 (multiple EGF like domains 8)
- MEIS1 (Meis homeobox 1)
- MGP (matrix Gla protein)
- MICALL2 (MICAL like 2)
- MMP9 (matrix metallopeptidase 9)
- MNDA (myeloid cell nuclear differentiation antigen)
- NAG18
- NPM3 (nucleophosmin/nucleoplasmin 3)
- PEG3 (paternally expressed 3)
- PKD1L1-AS1 (PKD1L1 antisense RNA 1)
- PLA1A (phospholipase A1 member A)
- PLAG1 (PLAG1 zinc finger)
- PLEKHO1 (pleckstrin homology domain containing O1)
- POLL (DNA polymerase lambda)
- PRB3 (proline rich protein BstNI subfamily 3)
- PRF1 (perforin 1)
- QSER1 (glutamine and serine rich 1)
- RAI2 (retinoic acid induced 2)
- RAP1GAP2 (RAP1 GTPase activating protein 2)
- RBFOX1 (RNA binding fox-1 homolog 1)
- RELB (RELB proto-oncogene, NF-kB subunit)
- RNF126P1 (ring finger protein 126 pseudogene 1)
- RNF2 (ring finger protein 2)
- RUNX1-IT1 (RUNX1 intronic transcript 1)
- SAMD9 (sterile alpha motif domain containing 9)
- SAYSD1 (SAYSVFN motif domain containing 1)
- SIX3 (SIX homeobox 3)
- SLC39A1 (solute carrier family 39 member 1)
- SLC5A2 (solute carrier family 5 member 2)
- SLC66A1 (solute carrier family 66 member 1)
- SMR3A (submaxillary gland androgen regulated protein 3A)
- SPATA1 (spermatogenesis associated 1)
- SPINK5 (serine peptidase inhibitor Kazal type 5)
- ST3GAL5 (ST3 beta-galactoside alpha-2,3-sialyltransferase 5)
- SULT2B1 (sulfotransferase family 2B member 1)
- SYNE3 (spectrin repeat containing nuclear envelope family member 3)
- TMEM212 (transmembrane protein 212)
- TNFSF12 (TNF superfamily member 12)
- TNFSF9 (TNF superfamily member 9)
- VNN1 (vanin 1)
- WDR62 (WD repeat domain 62)
- ZNF10 (zinc finger protein 10)
- ZNF197 (zinc finger protein 197)
- ZNF32 (zinc finger protein 32)
- ZNF37BP (zinc finger protein 37B, pseudogene)
- ZNF415 (zinc finger protein 415)
- ZNF528 (zinc finger protein 528)
- ZNF549 (zinc finger protein 549)
- ZNF639 (zinc finger protein 639)
